Gene set: fasudil-436
Species: Homo sapiens
Database: Harmonizome dataset CMAP Signatures of Differentially Expressed Genes for Small Molecules
Set type: small molecule perturbation
Association: gene-small molecule associations by differential expression of gene following small molecule perturbation
Measurement: gene expression by microarray

Increased expression (100):
NCS1 TTLL4 SFTPC SAG PHOX2B PCBP2 HMBOX1 CC2D1A ARNT CLCN6 CDC42EP2 HEATR6 CDIPT ARVCF USF2 NUP160 CACNB3 SPART ATP5MC2 PUS3 ASIC1 TBX10 AP1S1 RUNX1 MAOA
DMAC2 KNOP1 POMT1 BAIAP3 AP1B1 SLC38A7 USP46 NOVA2 BMAL1 ANAPC2 SIRPB1 KCNK3 CNR1 USP29 PIK3IP1 PTPRA GALR3 HNRNPD ITGA8 PAPPA SLC36A1 TCIRG1 AAAS COIL PTPRN
PKD2L1 ELOB SERPINH1 NOL8 ASAP3 C3orf18 CYP2D6 KCNS1 PVT1 HPX RITA1 AXIN1 TTR PSD3 PRR14 TRAF4 PPIL2 SC5D IL33R PLSCR3 FHL3 EDA2R CHST3 CYRIB TNS1
DMXL2 TM4SF5 TEX41 SH2B2 LZTS1 ZNRF4 RNASEL NOL6 FCGRT FGF1 MVK CHN2 MACO1 P2RX5 HTR1B EFNB3 MTMR8 DIO2 PRKCA H4C11 ATG13 PLCL2 FXR2 ONECUT2 SHPK

Decreased expression (99):
TRAPPC12, LSR, A4GNT, CAMK4, PHC1, DOK5, PYCR3, CD83, NR3C2, TLR5, THSD4, ERN2, GPC3, PACS1, SLC6A9, GREB1L, TMEM209, SOX21, PLA2G10, DAGLA, TNFRSF13B, SCML1, SLC9A7, NUDT11, ZNF510,
REC8, METTL2B, TESK2, TBX3, RFWD3, KRCC1, MEGF6, IL10RA, KIR2DS1, ATXN2, TRIM58, LY6G6C, ZNF358, TMEM140, WDR4, MED31, SETD1B, CD5, BBOF1, MUC2, CNIH3, ABHD3, WDR5B, GSR, TNS4,
EPX, SLC17A4, EVPL, UNC93B1, HOXC10, CCDC71, MAGEA5P, FKTN, FGF4, VWA1, ANKRD36B, PRDM11, TG, GML, TCEAL1, STARD13, USP6, JADE3, MMACHC, IL36RN, MMP17, GPR35, GPR39, RNF141, TRPV1,
DPEP1, KIFAP3, CLCN5, SELENOP, NAGPA, DHX38, MBIP, TINF2, CLTCL1, LYRM2, MPHOSPH8, OR10J1, STAB2, TTN, NPY6RP, PIK3C2B, KIR2DL5A, CA5BP1, LUZP4, CSAD, CA9, BCL9, UCHL1, RNF39
